Organism: Homo sapiens
Source: Enrichr library RNAseq Automatic GEO Signatures Human
Set type: genes differentially expressed between conditions of a GEO RNA-seq study

Up-regulated or higher (250):
TMEM119, HLA-E, TBC1D3C, MAGED4, FAM13C, NEFL, MLEC, THBS3, CCDC69, PLEKHA4, RCAN1, STAT1, PIK3C2B, PIK3AP1, DDR1, MAGED1, IDS, ITGA7, FILIP1, TRIM6, ITM2C, MX1, EPDR1, GBA1, EGF,
SERPINB1, MGARP, CCL11, SLC46A1, COX7A1, ART4, NR4A3, PKM, TMEM59, SDSL, TNFRSF19, ACTC1, ADA2, BCHE, SYNC, IFITM2, SCUBE3, TAP1, ATL1, CEND1, PYGL, IFITM3, FBXL22, FMOD, MUC1,
CRISPLD2, NSF, FAIM2, APOBEC3G, B4GALT1, ELF4, CACUL1, ACOT1, IGFBP3, MR1, CSDC2, SLC12A7, GLP2R, PTGS2, CAPNS1, COL14A1, PTGES, MOXD1, SYNPO2, KCNH2, MYH11, NDUFB5, THY1, PPFIA3, SULF2,
DCLK2, PTCHD4, HERC6, PYGM, FKBP11, FRAS1, RBP1, RGS5, ARHGEF25, GLYR1, LCTL, FBXO32, YWHAB, YTHDF2, AC096949.1, SDK2, TPD52L2, PIAS3, VWA1, PSTPIP1, TP53I11, HSPB7, OAS1, LRRN4, CPA4,
TINAGL1, PPP1R14A, PROCR, ENC1, QPRT, MGP, IGFBP4, PRUNE2, COLEC12, PRAF2, TGM2, MYH10, GPC4, SPATA18, EPHA3, INPP5D, DNASE1L1, DNAJC22, LPIN3, RAB4B, COL16A1, RARRES2, SLC25A4, SERPINE2, SESN3,
SPTBN2, GIPR, DES, YPEL5, TNC, GASK1B, TPCN1, PDGFRL, ABLIM1, ALDOC, PTGIS, SYNGR2, RASSF2, ODAPH, ACTA2, C3, SHISA4, CHCHD10, C1QTNF5, TSPAN18, RSAD2, OLFML3, UBA7, SFRP4, LTBP1,
FUCA1, UHMK1, HEG1, CLU, HEYL, RAB3D, ANKRD37, C6orf89, ACSS3, HLA-DMA, LGMN, CILP, TM7SF2, HTRA1, ANGEL1, FGF11, FILIP1L, LIPG, MAP3K9, GPR155, IPPK, FERMT1, CD40, PIANP, LUM,
TMEM63C, QPCT, TGFBI, FADS2, TCIM, PAPPA, DGLUCY, MYLK, KRT8, PODNL1, CMBL, APLP1, PLBD2, IFITM1, DCN, IFIT1, SSC5D, SUCNR1, CRABP2, PDLIM3, IL6, AP000769.1, TCTA, SVEP1, LIMK2,
MRPS35, EDNRB, DYSF, F10, TMEM37, KCTD11, PPP1R3C, CDS2, IFIT2, CDKN2B, MDK, IFIT3, SERPINE3, TCEA3, H2BC12, CRY2, TMT1A, TM7SF3, LIPA, MX2, FAH, TXNDC5, TENT5A, KIAA0319L, ASS1,
LSAMP, ARSD, TRANK1, RP11-196G11.1, SCD, KIF5A, TNFAIP2, MMP24OS, SLC12A8, ACTG2, IL1R1, MEIS2, H2BC21, CXCL5, RIGI, LMOD1, MATN2, LYNX1, ATP8A2, FABP3, DPYSL3, SELENBP1, NYNRIN, SYNPO, PLPP1

Down-regulated or lower (250):
ABI3BP, ADAM12, ADAM19, ADAMTS12, ADAMTS2, ADARB1, AGO2, AHR, ANKRD52, ANLN, ANO1, ANPEP, ANTXR2, ARHGAP11A, ARL4C, ASAP2, ASF1B, ASNS, ASPM, AURKA, AURKB, BCL2, BCL7A, BDKRB2, BIRC5,
BLM, BLMH, BUB1, BUB1B, CACNA2D3, CCNA2, CCNB1, CCNB2, CD44, CDC20, CDC25B, CDC25C, CDC45, CDC6, CDCA2, CDCA5, CDCA8, CDCP1, CDH13, CDH4, CDK6, CDKN3, CENPE, CENPF, CENPI,
CEP128, CEP55, CHAF1A, CHAF1B, CIT, CKAP2L, CLDN1, CNTNAP3B, COL13A1, COL15A1, COL22A1, COL3A1, COL4A1, COL5A2, COL5A3, CTD-2192J16.17, DDI2, DDX11, DIXDC1, DLGAP5, DNAJC9, DNMT3B, DTL, DUSP6, E2F7,
EMP1, EPHB1, ESM1, ESPL1, ETV4, EXO1, F2RL1, FAM107B, FANCD2, FANCI, FBN1, FEN1, FOSL1, FOXM1, FST, FSTL1, GABBR2, GGCT, GINS1, GINS2, GK, GPSM2, GTSE1, H2AZ1, HAUS8,
HECW2, HHIP, HJURP, HMGA1, IFRD1, IGF1, IL1B, INSYN2B, IQGAP3, ITGA2, ITGA6, JPT2, KDM5B, KIAA1549L, KIF11, KIF14, KIF15, KIF18B, KIF20A, KIF22, KIF23, KIF24, KIF2C, KIFC1, KLHDC3,
KMT5A, KNL1, KNSTRN, KY, LAMC1, LMNB1, LOXL2, LRP8, LRRC15, LRRC8C, MAP4K4, MCL1, MCM10, MCM2, MCM4, MCM7, MELK, MKI67, MME, MMP1, MMP14, MSANTD3, MTHFD2, MYBL1, MYBL2,
MYO10, NASP, NAV1, NCAPD3, NCAPG, NCAPG2, NCAPH, NCKAP5, NDC80, NEK2, NETO2, NIBAN1, NID1, NRAS, NRP1, NSD2, NUSAP1, ORC1, ORC6, PAPPA2, PCDH1, PCDH9, PDCD1LG2, PEG10, PHLDA1,
PIK3CD, PIMREG, PLAU, PLEK2, PLK1, PLK4, PODXL, POGLUT2, POLD3, PPP1R14C, PRC1, PRDM1, PRMT6, PRR11, PSAT1, PTHLH, PTPRK, PTTG1, PTX3, RAD51, RCC2, RGMB, RMND5A, RNF152, RP11-61N20.3,
RP11-673C5.1, SACK1D, SEMA3A, SEMA5A, SHCBP1, SKA1, SKA3, SLC38A1, SLC7A2, SMAGP, SMURF2, SNED1, SNRPD3, SPAG5, SPARC, SPC24, SPDL1, SPRY4, STC2, STK24, STMN1, SUV39H1, SYNE2, TACC3, TCF19,
TDG, TENM4, TET3, TGFBR2, TICRR, TIMELESS, TIMP3, TMEM158, TMEM200A, TMEM51, TOP2A, TPX2, TRIB2, TRIP13, UBE2C, VEGFA, VLDLR, WDHD1, WDR62, WNT5A, WWTR1, XRCC2, XXYLT1, ZGRF1, ZWINT

Set: Mir-29A-Mediated Stellate Hpscs Approach GSE144767 1
Study: GSE144767
